Organism: Homo sapiens
Source: Harmonizome dataset CMAP Signatures of Differentially Expressed Genes for Small Molecules
Set type: small molecule perturbation
Association: gene-small molecule associations by differential expression of gene following small molecule perturbation
Measurement: gene expression by microarray

Increased expression (98):
ABCG1, ACACB, AGMAT, ALDH3B1, ANGEL2, ANKRA2, ATF6B, BFSP1, BTBD7, C14orf93, CALHM2, CCNG2, CDH6, CEP68, CFLAR, CLBA1, CLCN7, COPZ2, COQ8A, CREBZF, CUL7, CYP1A1, CYP1A2, DCTN1, DMAC2L,
DMPK, DOK1, EHBP1L1, EIF1AY, ERMAP, ESR1, FAS, FAXDC2, FKBP5, FUT6, GPATCH2L, GPR19, GPRC5A, GREB1, H2AC11, H4C4, HADHA, HBP1, HMGN5, HOXA4, HPS1, IDS, IFI35, IFT25, IFT27,
ITGA10, KCTD7, KIAA0319L, KLHL24, LDB1, LRRC37A3, MBNL2, MECOM, MED14, MINK1, MR1, MST1, MST1L, MYO1B, NF1, NFIB, NLRX1, NPY1R, NSD3, PCIF1, PDGFA, POFUT1, PPP2R3A, RAD52, RPL10,
RPS6KA5, SEC63, SLC25A21, SLC7A9, SMARCA4, SMIM14, STON1, STXBP6, TMEM80, TPR, TRAK1, TRIM66, TSPAN9, TTC38, TTLL1, TXNIP, VGF, VPS9D1, WDR19, WSB1, YTHDC1, ZNF592, ZNF783

Decreased expression (99):
ACTR3B ACTR8 ADGRL2 BCL11B BCL2L2 BTF3P12 CAMTA2 CCDC86 CCT6B CENPT CEP72 CHST11 CLCF1 CLN6 CNPY3 CPTP CRYBG3 CTDP1 CUTC CYP27B1 DCP1A DDIT3 E2F8 EFHD2 EIF2B3
EIF5A2 ENO2 ENTR1 EXOC5 FBXO22 FBXW7 FERRY3 GAN GHR GRWD1 GTF2I HIRA IFRD1 IRX4 ITGA5 JAG2 KCTD15 KCTD20 KIF3A KLHL26 LMNB1 LOC202181 MAGOHB MAMLD1 MAP3K20
MCUB MED15 MIR22HG MRM1 NDEL1 NKAIN1 NMU NOP2 P2RY6 PLD2 PLEKHG6 POP1 PUS1 QTRT1 RAI14 RAPGEFL1 RGS19 RNF25 RPAP1 RRS1 S100A4 SKA1 SLC25A23 SLC25A32 SMARCD3
SMPDL3B SPHK1 SSR3 SYCP2 TBC1D31 TBX19 TET3 TIMM9 TPCN1 TTC27 TUBA3D TWF2 UNKL USP18 VASH1 VPS33A ZBTB25 ZNF205 ZNF250 ZNF324 ZNF408 ZNF516 ZNF573 ZNF787

Gene set: LY-294002-1652
